Gene list: Elimusertib hydrochloride_CFPAC-1
Species: Homo sapiens
Database: Harmonizome dataset Tahoe Therapeutics Tahoe 100M Perturbation Atlas
Description: Elimusertib hydrochloride perturbation in CFPAC-1 cell line (Tahoe Therapeutics)
Set type: drug perturbation
Association: gene-drug perturbation associations by differential expression of gene following drug perturbation
Measurement: gene expression by RNA-seq

Increased expression (100):
- APOL1 (apolipoprotein L1)
- FNDC3B (fibronectin type III domain containing 3B)
- CFB (complement factor B)
- RNF213 (ring finger protein 213)
- APLP2 (amyloid beta precursor like protein 2)
- TGM2 (transglutaminase 2)
- IFIT2 (interferon induced protein with tetratricopeptide repeats 2)
- MX1 (MX dynamin like GTPase 1)
- PARP14 (poly(ADP-ribose) polymerase family member 14)
- SMAD3 (SMAD family member 3)
- MYH9 (myosin heavy chain 9)
- SPTBN1 (spectrin beta, non-erythrocytic 1)
- ZSWIM6 (zinc finger SWIM-type containing 6)
- PPP1R15A (protein phosphatase 1 regulatory subunit 15A)
- EXT1 (exostosin glycosyltransferase 1)
- MUC16 (mucin 16, cell surface associated)
- IFIT3 (interferon induced protein with tetratricopeptide repeats 3)
- HNRNPA1 (heterogeneous nuclear ribonucleoprotein A1)
- EPAS1 (endothelial PAS domain protein 1)
- ARHGAP26 (Rho GTPase activating protein 26)
- HIVEP2 (HIVEP zinc finger 2)
- STAT1 (signal transducer and activator of transcription 1)
- TNIP1 (TNFAIP3 interacting protein 1)
- TNFAIP2 (TNF alpha induced protein 2)
- STAT3 (signal transducer and activator of transcription 3)
- SAMD9 (sterile alpha motif domain containing 9)
- IFIT1 (interferon induced protein with tetratricopeptide repeats 1)
- KYNU (kynureninase)
- ERO1A (endoplasmic reticulum oxidoreductase 1 alpha)
- CRIM1 (cysteine rich transmembrane BMP regulator 1)
- VEGFA (vascular endothelial growth factor A)
- RIGI (RNA sensor RIG-I)
- GBP2 (guanylate binding protein 2)
- C3 (complement C3)
- RSAD2 (radical S-adenosyl methionine domain containing 2)
- MX2 (MX dynamin like GTPase 2)
- CP (ceruloplasmin)
- UBC (ubiquitin C)
- GALNT2 (polypeptide N-acetylgalactosaminyltransferase 2)
- APOL2 (apolipoprotein L2)
- EFNA5 (ephrin A5)
- SOD2 (superoxide dismutase 2)
- MYO1E (myosin IE)
- EIF2AK2 (eukaryotic translation initiation factor 2 alpha kinase 2)
- HNRNPC (heterogeneous nuclear ribonucleoprotein C)
- RAD51B (RAD51 paralog B)
- OAS2 (2'-5'-oligoadenylate synthetase 2)
- DOCK5 (dedicator of cytokinesis 5)
- SEPTIN9 (septin 9)
- KIAA1217 (KIAA1217)
- IGFBP3 (insulin like growth factor binding protein 3)
- GBP1 (guanylate binding protein 1)
- FTH1 (ferritin heavy chain 1)
- FAM107B (family with sequence similarity 107 member B)
- IRAK3 (interleukin 1 receptor associated kinase 3)
- BAZ1A (bromodomain adjacent to zinc finger domain 1A)
- GBE1 (1,4-alpha-glucan branching enzyme 1)
- SERPINA1 (serpin family A member 1)
- PMP22 (peripheral myelin protein 22)
- DUOX2 (dual oxidase 2)
- IRF1 (interferon regulatory factor 1)
- OAS3 (2'-5'-oligoadenylate synthetase 3)
- RIMKLB (ribosomal modification protein rimK like family member B)
- PLEC (plectin)
- BABAM2 (BRISC and BRCA1 A complex member 2)
- TMC5 (transmembrane channel like 5)
- NFKBIZ (NFKB inhibitor zeta)
- ARRDC3 (arrestin domain containing 3)
- ARIH1 (ariadne RBR E3 ubiquitin protein ligase 1)
- SP100 (SP100 nuclear body protein)
- ZC3HAV1 (zinc finger CCCH-type containing, antiviral 1)
- WARS1 (tryptophanyl-tRNA synthetase 1)
- APP (amyloid beta precursor protein)
- BIRC3 (baculoviral IAP repeat containing 3)
- NFKBIA (NFKB inhibitor alpha)
- DDX60L (DExD/H-box 60 like)
- ADAR (adenosine deaminase RNA specific)
- JUN (Jun proto-oncogene, AP-1 transcription factor subunit)
- P4HB (prolyl 4-hydroxylase subunit beta)
- HKDC1 (hexokinase domain containing 1)
- FGB (fibrinogen beta chain)
- NEDD4L (NEDD4 like E3 ubiquitin protein ligase)
- CMIP (c-Maf inducing protein)
- SHROOM3 (shroom family member 3)
- SAMD9L (sterile alpha motif domain containing 9 like)
- TNFSF10 (TNF superfamily member 10)
- FHIP1A (FHF complex subunit HOOK interacting protein 1A)
- SPTAN1 (spectrin alpha, non-erythrocytic 1)
- HLA-E (major histocompatibility complex, class I, E)
- NFE2L1 (NFE2 like bZIP transcription factor 1)
- PARP9 (poly(ADP-ribose) polymerase family member 9)
- DPYD (dihydropyrimidine dehydrogenase)
- NOTCH2 (notch receptor 2)
- HSP90AB1 (heat shock protein 90 alpha family class B member 1)
- ARHGAP42 (Rho GTPase activating protein 42)
- CFLAR (CASP8 and FADD like apoptosis regulator)
- B4GALT5 (beta-1,4-galactosyltransferase 5)
- DTX3L (deltex E3 ubiquitin ligase 3L)
- EGLN3 (egl-9 family hypoxia inducible factor 3)
- FOSL2 (FOS like 2, AP-1 transcription factor subunit)

Decreased expression (100):
TMSB10, FTL, MT2A, FUT8, PTMA, HLA-B, ACTG1, ITGB1, TPT1, WSB1, NDRG1, PGK1, ANXA2, ASPH, SEMA3A, NPEPPS, LAMB3, INPP4B, POTEF, EIF1, GAPDH, SCD, F3, MMP7, B2M,
RTN4, RBPJ, RPL37A, CYP1B1, TSC22D2, MT1X, TANC2, IER3, RPS29, TM4SF1, MAP1B, RPL35A, RPL11, SLC5A3, RPL19, FAM162A, FLNB, S100A6, HIF1A, SPAG9, HMGA1, RAB6A, CSTB, CD55, ITGA6,
BCAT1, VDAC1, RAB1A, CXCL8, RPL31, ENO1, ARHGAP5, GNAS, RPS19, RPS25, RPS3, TMSB4X, MEF2A, LAMC2, TPM4, CALM2, RPLP1, ITGA2, PTPN12, RBM39, PTTG1IP, ITPRID2, TOP2A, PLAU, UBA6,
ARPC2, ANTXR2, DCBLD2, LAMA4, RPS24, WDR45B, DSG2, RAI14, NFAT5, FRMD5, MRPS6, MAP1LC3B, KMT2E, ARL6IP1, PRRC2C, TMEM123, PARD3, SLC25A36, FNBP1L, KMT2C, JMJD1C, PICALM, AP3B1, FAM13A, WFDC2
